Gene set: BRD-A69429454_-666_A375_6.0_h_10.0_um
Species: Homo sapiens
Database: Harmonizome dataset LINCS L1000 CMAP Signatures of Differentially Expressed Genes for Small Molecules
Set type: small molecule perturbation
Association: gene-small molecule associations by differential expression of gene following small molecule perturbation
Measurement: gene expression by L1000 assay

Increased expression (35):
IL6ST, ASS1, DACH1, SELE, IL6, VCAM1, PTGIS, LTB, CHI3L2, TNFAIP2, CCL2, TNFAIP3, BIRC3, NFKBIA, RELB, CCL20, JUNB, FBLN5, PTX3, CFB, PTGES, ICAM1, CXCL1, DCN, EIF5A,
SULF1, CYP1B1, TNIP1, PLAUR, CXCL8, SOD2, SERPINA3, 1060P11.3, CA12, IFITM1

Decreased expression (14):
CITED2, FBXL12, FGF13, GALC, GJA1, GUSBP3, HNRNPD, IRS2, IVNS1ABP, KRT6B, MCAM, PAWR, RNF128, SPARC
